Organism: Homo sapiens
Source: Enrichr library RNAseq Automatic GEO Signatures Human
Set type: genes differentially expressed between conditions of a GEO RNA-seq study

Up-regulated or higher (250):
LPP H2BC11 TNS3 CEND1 DHRS2 PALM2AKAP2 NAV2 CARHSP1 TNFRSF1B GS1-124K5.12 LAPTM4A IGKV3-20 BRD2 TCL1A MTRNR2L10 GSE1 PVRIG NSG1 CXCR4 PDPR HBEGF ASXL2 SERTAD2 SS18 MYB
MTRNR2L1 BICD2 DGKG CSF2RB KHSRP H2BC12L DOLK RBM22 RP11-10O17.1 APOL5 H2BC12 SNX29 SH3KBP1 NEDD4L CILK1 E2F2 MTRNR2L12 ZBTB7C SORBS2 LOXL2 CNTN5 RP11-294C11.5 B4GALT3 QPCT OSR2
DHFR H2BC21 HSPA6 REC8 IGHV4-61 CCL4 UBE2J1 CCL4L2 UTP25 ACY3 MT-ND4L HES1 RUNX1 EGR1 H1-2 KCNN3 PRDM1 TMEM131L SORL1 CCDC69 ZFP36 RUMY3 ITPKB XRRA1 FOXP1
DUSP2 AC127070.1 HSPA1A PPP1R15A MPEG1 PTPN3 BCAS1 PDZRN4 CTSO IGKV1OR1-1 RABL6 CCDC90B SH3TC1 LRRC37A11P ACSS1 LEF1 CEP19 MED12L KIF20A SEL1L3 TNF FBXO48 H3C12 FKBP5 RP11-805F19.4
BTG2 PRDM15 PLCB1 H2BC7 PIAS2 PRELP TSPAN31 LAX1 RAPGEF1 METRNL H2BC8 RAB15 ASB2 COL5A2 ZNF804A MTSS1 MGLL CCL3 S1PR3 RHOH ACSBG1 PPP1R16B CPA6 CARMIL1 IFNLR1
HSPA1B LRCH3 EGR2 RP11-298C3.2 RFX5 POLR3C RP11-474G23.1 PIP4K2C B4GALT5 TRAC FOXN3 CELSR1 H2BC20P AMOTL1 HERPUD1 CASR IGHV2-70 ABHD2 ZFAND2A SMIM3 MED13L KLHL6 UNKL SNAP29 IQSEC1
AP2A2 MTRNR2L8 STIM2 SEMA4D RP5-994D16.12 WNT7B MTRNR2L6 PRPF3 RPRD2 GPR68 LRRC37A7P MXD4 TLR6 PEX11B NCF1C CGREF1 CHST15 ADD1 FAM234B IGHV4-39 DUSP5 H4C15 ZNF687 LPXN ISG20
COBL H4C8 RUNX2 PPIAP31 WWC3 DLG2 VAV3 SULF2 IGF2BP3 ZNF385B RP1-34B20.21 CFAP73 CCL3L3 FOS TAPBPL RASA3 GABARAPL1 SRP14 TBC1D1 SPATS2L PCDHGA11 F13A1 CUX2 IGKV3-7 NEFM
MTND2P28 JADE2 H4C5 RETREG3 ELL SLC9A8 PIM1 MT-ND5 ETV6 AFF3 GS1-114I9.3 RPS6KA2 ANKRD40 NR4A1 P2RY12 H2BC5 ALDH5A1 TLR1 ST14 CH507-9B2.4 GPANK1 NKX3-1 SLC12A7 CYP26A1 COQ8A
IGLV6-57 POLDIP3 TJP2 DGKZP1 H2BC18 IL4R JUN TBC1D5 PDZRN3 AL365181.1 H3C10 ID2 PYGB GLYATL1B GMDS IRF4 PLEKHA7 GAB1 MEF2C TULP3 IGHV1-69-2 TRIM17 NLRP7 KIAA1217 TNNI1

Down-regulated or lower (250):
ABCD1 AC026248.1 AC240274.1 ACACA ACAP1 ACAT2 ACSL3 ACSS2 ACTL8 AHCY AICDA AK7 ALDH2 ALDOC AMFR ANKEF1 AP3M1 APOBEC3C ARHGAP9 ARHGEF37 ARL2 ASAP3 ASRGL1 B3GLCT BCL2L2-PABPN1
BICDL1 BNIP3 BPHL BRMS1L C1orf21 C1RL CAB39L CALCOCO2 CAMK1 CAMKV CAPN13 CCDC78 CCND3 CD180 CD19 CD247 CD63 CD72 CELSR3 CEP112 CES4A CHCHD3 CHI3L2 CKMT1A CLEC14A
CLEC7A CMAHP COL5A1 COPS6 CORO2A CPXM1 CRACDL CTSH DDIT4 DDX43 DENND10 DHCR7 DIPK1B DLGAP1 DNAJC12 EHBP1L1 EIF1AY ELOVL6 EMP3 ENTREP3 EPHX4 ERCC4 ESRRA FADS1 FADS2
FAM184A FAM78A FAR2P2 FBXO27 FBXW2 FDPS FGFR4 FNDC1 FYN GAPDHP64 GAS7 GBE1 GCAT GDF11 GET1 GGPS1 GNAZ GPT2 GSDMB GSPT2 HAGHL HES6 HMGCS1 ICAM5 IFIT5
IL18 IL27RA INSIG1 ITPR3 JAKMIP2 KCNMB4 KIFC2 KLHL14 LARGE2 LDLR LIMA1 LINC03040 LIPA LONRF1 LPAR5 LPCAT3 LRP11 MAPK11 MAT2B MCAM METAP2 MMAB MST1L MST1P2 MTCL1
MTMR12 MYLIP NADK2 NANOS1 NDST1 NETO2 NIM1K NIPSNAP2 NLRC3 NUDT7 NUGGC OBSCN OPLAH OPN3 ORAI3 PDK1 PEX11A PFKFB3 PFKFB4 PLD6 POLR2D PPFIA3 PPIAP22 PRDM11 PRELID3A
PRMT2 PRXL2A PTAFR PTENP1 PTK2 PTPN6 QPRT RASGEF1A RASGRF2 RASGRP1 RASGRP3 RASSF5 RBM47 RCSD1 RHOC RHPN1 RP11-326A19.5 RP11-819M15.2 RP4-539M6.19 RPL15 RPL34 RPL41 RPS12 RPS18 RPS4Y1
RPS8 RTCA RUNDC3A SARM1 SCAMP5 SCD SEC14L2 SFN SH2D5 SHOX2 SLC2A6 SLC50A1 SLIT1 SMAD9 SMC1B SNAPC3 SNN SNRPD2 SOX9 SPATA20 SPOCK2 SPP1 SQLE SREBF1 SRGAP1
SRI SSTR1 STAT5A STAU2 STK32C STK39 STOM STOX1 STRADB STRBP SYT11 TERT TET1 TEX101 TM7SF2 TMBIM1 TMCC1 TMEM123 TNFRSF13C TP53RK TREML2 TRIM13 TRIM22 TRIM5 TRIP10
TRIP6 TSC22D3 TUBA1A TUBB2B UBASH3B UGCG UQCC1 UTY VAT1 VAT1L VCL VEGFA VIM VNN2 VSIG10 ZACN ZFP82 ZNF239 ZNF354A ZNF354B ZNF439 ZNF486 ZNF644 ZNF682 ZNF826P

Set: Effect Prdm11 Depletion U2932 GSE56235 1
Study: GSE56235
